Organism: Homo sapiens
Source: Harmonizome dataset CMAP Signatures of Differentially Expressed Genes for Small Molecules
Set type: small molecule perturbation
Association: gene-small molecule associations by differential expression of gene following small molecule perturbation
Measurement: gene expression by microarray

Increased expression (100):
ZNF787 CYFIP2 RNF19B HSD17B3 EGR4 TFIP11 ATF6B TNFSF9 AMT TRAPPC14 SOX4 TPI1 CD70 TCF3 PRDM14 FSCN3 RALB GCAT CHRNA3 MKS1 BMAL1 PEX14 PPP1R7 LAIR1 ZNF500
NUDT2 OR1D2 ARAP2 MFSD11 ICAM2 IL2RB KLK1 CHMP6 TRMO DNAJC16 MT1G UBOX5 L1TD1 GPR12 AP1G2 TSPAN31 ARHGAP33 TMEM74B MT1X CLN8 DHX29 MT1E SFRP4 FAM162A PSG3
ITGA10 PIP5K1A NRSN2 LTB4R DENND6B TADA2A ACVRL1 CNTN1 ACTR3B ARVCF CD101 PTPN12 WDR48 ATP7A GABPB1 TCL1A QTGAL CACYBP SMPD2 MLLT10 MT2A MT1F TBX10 MYO1C ZNF287
NR2F2 BMP15 NAA80 ST6GALNAC4 KRT6B SMAD6 ERG28 SPDEF SAR1A MT1H MPZL1 GOLGA1 NF1 FCGR2C DGCR11 RUNDC3A MED7 GLS OR10H3 VPS13D MTF1 EPS8L1 MINDY3 LPP GK

Decreased expression (99):
ABCD3 ACTR8 ALPK1 ANKRA2 ARG1 ARMC7 ASCC1 ATAD2B ATG2A C1GALT1 C1orf54 C6orf47 C9orf40 CCDC6 CD248 CD320 CEP72 CHRNA2 CLDN15 CLDND1 COPS7B DDX54 DEAF1 DEPDC1 DHRS7B
DOK2 DPF3 FAM50A FIG4 FKTN GRM6 GRPR HMGB3P1 HYAL2 INO80D IRF2BP1 KCNN1 KIFAP3 KPTN LINC00339 MAPKBP1 MITF MLYCD MNS1 MXRA8 MYO5C NCF1C NDUFB6 NECTIN2 NIT1
NPLOC4 NRBP1 NSD1 OSGEPL1 PAQR3 PCDHGB5 PDXDC1 PEMT PEX12 POGLUT2 POR RCBTB2 RGP1 RNF141 RPAP1 RPUSD2 SIRT1 SIRT6 SLC35A5 SLC8B1 SLC9A1 SNX6 SPOUT1 SPR STAG3L1
STN1 STXBP2 TARS2 TBL1XR1 THOP1 TMPRSS6 TOR4A TP53BP1 TRIM8 TSPAN32 TSSC4 TTC23 UBE2W VPS8 WBP2 WDR7 ZC3H12A ZC3H3 ZKSCAN3 ZNF282 ZNF32 ZNF606 ZNF671 ZNF804A

Set: amoxapine-2013
